Set: CPC005 MCF7 6H-v-ama37-10.0
Species: Homo sapiens
Database: Enrichr library LINCS L1000 Chem Pert
Set type: genes differentially expressed after treatment with a drug or compound
Resource: https://clue.io/

Up-regulated or higher (23):
IREB2, PGAM1, SOS2, ZNF821, RPS6KB1, AVEN, OGT, EI24, SIGLEC8, KBTBD2, PTMA, DCAF11, SPICE1, IL16, CAPN10, ITGB3, AP1S1, SYNE2, TIMP3, PIP4K2A, PKP3, CD44, ARID4B

Down-regulated or lower (22):
ABHD4, ADAMTS8, BBX, BDH2, BTC, CADM4, CASP1, CBFA2T2, CCND3, CCPG1, CPNE3, DNAL4, EGFL6, EML3, ESS2, FOXO1, GH1, HADHA, KLHL21, MTNAP1, NOTCH1, SH3BP5
